Ketoconazole-90 uM in DMSO-Rat-Primary rat hepatocytes-0.67d
Rattus norvegicus, Enrichr library DrugMatrix

Set type: genes differentially expressed in rat or human cells and tissues after a compound
Resource: https://ntp.niehs.nih.gov/drugmatrix/

Up-regulated or higher (312):
Aatf, Abcf2, Abhd2, Acsl4, Acta1, Acta2, Acy1, Adm, Adprs, Akap17a, Akr1b15, Alb, Ammecr1l, Anapc11, Anpep, Anxa5, Ap1ar, Apoa2, Apoc1, Arfrp1, Arl8a, Arl8b, Armcx3, Arv1, Asns,
Atf3, Atg101, Atp2b1, Atp6ap2, Atp6v0b, Atp6v1c1, Atp6v1f, Atp6v1h, B3galnt1, B3GNT1, Birc2, Bri3, Btbd10, Btg3, Bzw1, C1qbp, Cad, Casp4, Casp7, Cc2d1b, Ccdc86, Ccng1, Cd44, Cd63, Cdkn1a,
Cdr2, Cebpd, Chac1, Chchd4, Chtopl1, Churc1, Ciao2b, Cisd1, Clta, Cnn3, Cnppd1, Col4a1, Commd8, Cops4, Ctsl, Cycs, Ddi2, Ddx50, Ddx54, Dennd5a, Dgat2, Dio3, Dlat, Dnajb9, Dnase2b,
Dot1l, Dph3, Dpm2, Dpp7, Dsp, Dtwd1, Dynll2, Eef1e1, Eif2s1, Eif2s2, Eif3g, Eif4ebp1, Eif5, Enc1, Erlin1, Etf1, Fads3, Fam98a, Fbl, Fbxo6, Fip1l1, Fkbp1a, Fmnl3, Fosl1, Fth1,
G0s2, Gabarap, Gadd45a, Gar1, Gars1, Gdf15, Gdi2, Glmp, Gnpda2, Gnptg, Golga4, Gpbp1, Gpnmb, Grk2, Grn, Gspt1, Gstp1, Gtpbp2, Hbs1l, HIAT1, Hif1a, Hmox1, Hspa5, Hspb8, Iars1,
Idi1, Ifrd1, Isg20l1, Ivns1abp, Kansl2, Kcna2, Klf4, Klf6, Lamtor1, Lamtor3, Lars1, Lcn2, Ldha, Lgals3, Llph-ps1, LOC100912041, LOC103690178, Lrrfip2, Lsm14a, Ltv1, Lyar, Maml3, Manba, Manf, Map2k1,
Mapk6, Mat2b, Mef2a, Mgat4b, Mgmt, Mrpl17, Mrpl9, Mrps18b, Mrps35, Mrto4, Msmo1, Mthfd2, Myh9, Naxd, Ndel1, Nme6, Nob1, Nop58, Npc2, Npm1, Nrg1, Nsa2, Ntmt1, Nufip1, Nup153,
Nupr1, Nxt1, Odc1, Osbp, Oser1, Osgin1, Pacc1, Pcbp1, Pdcd2, Pdcd6, Pdrg1, Pecr, Pef1, Pelo, Pgap6, Phb2, Pip4p1, Pitpnb, Pitrm1, Plk2, Plpp5, Pmvk, Pno1, Pnpla2, Pole4,
Polr2i, Polr3d, Ppa1, Ppp1r3c, Ppp2ca, Psat1, Psmb7, Psmd2, Psmd4, Psme3, Psph, Pttg1ip, Puf60, Pum3, Pvr, Rab11fip5, Rab21, Rab5a, Rab6a, Rack1, Rbm8a, RGD1563521, RGD1565157, Rheb, Rnh1,
Rnps1, Rpf2, Rpl10, Rpl10a, Rpl12, Rpl23, Rpl32, Rpl6, Rps10, Rps19, Rps20, Rps3a, Rps6, Rpsa, Rrp7a, Rsad2, Runx1, Sars1, Scarb1, Sdcbp, Sec22b, Secisbp2l, Sert1, Slc20a1, Slc25a33,
Slc38a2, Slc3a2, Slc7a5, Snrnp27, Snx5, Spns1, Spsb1, Srm, Srsf11, Srxn1, Ssx2ip, Stk10, Stmn1, Sumo3, Tars1, Tbca, Tceal9, Tecpr1, Tent2, Tgif1, Thada, Timm10, Tln2, Tmem11, Tmem147,
Tmem222, Tmem230, Tmem254, Tmem256, Tnfrsf12a, Tollip, Tprg1l, Trappc2l, Trappc5, Trim35, Tsc22d2, Uap1l1, Ube2b, Ube2f, Ube2g2, Ube2j1, Ubqln1, Uqcc2, Use1, Vdac2, Vps72, Wars1, Wbp2, Wdfy1, Wdr12,
Wtap, Yae1, Yars1, Ybx1, Ybx3, Yju2b, Zeb1, Zfp142, Zfp330, Zfp36l1, Zfp36l2, Zfp598

Down-regulated or lower (288):
A2m, Abcb6, Acaa2, Acadvl, Adi1, Adora3, Adtrp, Auh, Agrn, Ak3, Akr1a1, Akr7a3, Akt1, Alcam, Aldh3a2, Ang, Anp32a, Apcs, Apoa1, Apoe, Arf4, Arl6ip5, Asgr1, Atp5f1a, Atp5f1c,
Atp5f1d, Atp5mc3, Atp5mf, Azgp1, Bcap31, Bkgd, Bnip3l, Bsg, C13h1orf115, C3, Ca3, Calm3, Carhsp1, Cavin3, Cd14, Cdh1, Cfi, Cidea, Cideb, Cldn3, Clu, Cnp, Coa5, Comt, Copb2,
Cops9, Copz1, Cox7b, Cpb2, Cpn1, Cpne3, Cr1l, Creg1, Creld2, Csrp1, Ctdsp1, Ctnnal1, Cxcl1, Cxcl11, Cxcl16, Cxcl9, Cxxc5, Cyb5a, Cyp1a2, Cyp26b1, Cyp2c22, Cyp2e1, Cyp4f6, Decr1, Depp1,
Dhrs1, Dlc1, Dnpep, Dpp4, Dram2, Dus1l, Dync1li2, Dynll1, Ebpl, Egln1, Egln3, Ei24, Ephx1, Ethe1, F10, F5, Fabp7, Fam162a, Fgb, Fkbp11, Flna, Furin, G3bp2, Gbe1, Gc,
Gclc, Gldc, Glod5, Glul, Glyatl2, Gnb1, Gnpnat1, Gsta2, Gstm1, Gsta3, Gstt3, Hadh, Hcfc1r1, Hmgn1, Hmgn3, Hp, Hprt1, Hrg, Hsbp1, Hsd17b6, HSD3B, Ilk, Immt, Insig2, Irf1, Itih3,
Itm2c, Itprid2, Kdelr1, Khk, Pnp, Lamp1, Lamtor2, Ldhal1, Lhpp, Lman1, LOC100125365, LOC100910973, LOC120101643, LOC685548, Lsr, Lurap1l, Mal2, Mgat1, Mgst1, Mif, Mpc1, Mpnd, Mpp1, Mrpl18, Mrpl45,
Mrps12, Msrb1, Mtarc2, Mxd4, Myadm, Naxe, Ndufa3, Ndufa5, Ndufb10, Nedd4, Nfe2l2, Ninj1, Nipsnap1, Nipsnap3a, Nit1, Nme3, Nrep, Orm1, Os9, Ostf1, P4ha2, Pabir1, Pah, Park7, Pbld1,
Pdia3, Pdk1, Pdlim1, Pgam1, Pgk1, Pgrmc1, Phlda3, Pigr, Pkdcc, Pkp2, Plcg1, Pnrc1, Pon1, Popdc2, Ppdpf, Prdx1, Prdx2, Prdx4, Proc, Psma1, Psma2, Psma4, Psma6, Psmb10, Psmb3,
Psme1, Psme2, Psme4, Ptgr1, Rab17, Rarres2, Rbbp7, Rbis, Rbp1, RGD1564906, RGD1565889, Rnase4, Rnf128, Rnls, Rps11, Rps17, S100a10, S100a16, Sec11a, Selenbp1, Selenof, Selenop, Selenow, Serpina10, Serpina3n,
Serpinb9, Sh3bgr, Skap2, Slc16a3, Slc22a1, Slc22a18, Slc39a4, Slc40a1, Slc4a4, Smox, Smpd1, Snrpel1, Snw1, Sod1, Sox4, Spcs3, Spp2, Sptbn1, Srd5a1, Stap2, Stmp1, Stradb, Sult1a1, Swi5, Tacr1,
Tagln2, Tardbp, Tes, Tgm2, Timm8a1, Tm4sf4, Tm9sf2, Tmed9, Tmem14c, Tmem176a, Tmem223, Tpt1, Trak2, Tram1, Trap1, Tsc22d1, Tsen34, Tst, Ttn, Tuba1b, Tubb4b, Tubb5, Txn1, Ubl3, Ugp2,
UGT1A6, Ugt2b15, Uqcrh, Urah, Urod, Usp5, Vmp1, Vps9d1, Vtn, Wbp1l, Wfdc2, Wsb2
